Organism: Homo sapiens
Source: Enrichr library LINCS L1000 Chem Pert Consensus Sigs
Set type: genes differentially expressed after treatment with a drug or compound
Resource: https://maayanlab.cloud/sigcom-lincs/#/Download

Up-regulated or higher (247):
ABHD6, ADAM10, ADAMTS1, ADD3, ADGRE5, ADGRG6, AHR, AK4, AK5, AKR1C3, ALDH1A2, ANKRD46, ANXA10, APOLD1, AQP9, ASPH, ASPN, ATF3, ATP2B1, AZIN1, BBX, BMP6, C5AR1, CALU, CASP10,
CCL18, CCL20, CCNB2, CCND2, CCNH, CD300A, CD36, CD59, CDCA4, CENPU, CEP57, CFH, CGRRF1, CHMP2B, CHST7, CIB1, CKS2, CLC, CLDN10, CLDN5, CLDN7, CLINT1, CLU, COL3A1, COX7B,
CPVL, CREM, CRIP1, CSTB, CXCL12, CXCL6, CXCL8, CYBA, CYTIP, DCT, DEFA4, DEFB1, DERA, DHRS9, DIO1, DIPK1A, DOK5, DSP, E2F2, EAPP, EBP, EDEM3, EFNB2, EFNB3, EGR3,
EPCAM, EVI2A, EXOSC4, F2RL1, FABP4, FABP7, FADS1, FAM107A, FAR2, FBXL12, FCGBP, FHL1, FOSB, FOXC1, FOXG1, FPR1, FUCA1, G0S2, GAD1, GCA, GLDC, GOLT1B, GPC4, GPER1, GPM6B,
GPX2, GPX3, GPX7, GSTO1, GULP1, HEY1, HMGB3, HOMER1, HS3ST2, ID4, IER5, JAG1, KBTBD2, KDELR3, KLF10, KLF2, KRT19, LBP, LCN2, LGALS3, LMO2, LPL, LSM4, LTF, LY86,
LYPLA1, LYZ, MAFF, MAGEA12, MAGEA3, MAGEA6, MCAM, METRN, MFAP5, MFHAS1, MLF1, MMD, MMP8, MNAT1, MRPS16, MRTFB, MT1F, MT1M, MT1X, MUC5AC, NANOG, NDN, NDUFB5, NGRN, NOL3,
NQO1, OAT, OCA2, P4HA1, PCNA, PDK1, PFKFB3, PFN2, PHLDA1, PLIN1, PLLP, PLP1, PODXL, POLR2G, POU2AF1, PPIF, PPP1CA, PPP1R3C, PRDX4, PRKD3, PROM1, PTPRD, PURA, QPCT, RAB11FIP1,
REEP5, RELN, RGCC, RGS4, RGS5, RPA3, RPP38, RRAGD, S100A12, S100A7, S100A9, S100P, SATB2, SCRG1, SDC2, SELENOP, SELL, SELPLG, SGK1, SLC1A1, SLC2A10, SLC2A3, SLC39A4, SLC50A1, SMC1A,
SNX19, SOSTDC1, SOX9, SPAG4, SPARC, SPARCL1, SPINK1, SPINT2, SPRY1, SRPX, SST, STC2, STEAP1, STUB1, TCN1, TF, TFF2, TFPI, TGIF1, THBD, TIMM8B, TIMP4, TMEM123, TMEM134, TNFAIP3,
TNFAIP6, TOB1, TRAPPC4, TREM1, TSPAN13, TSPAN8, TSPYL5, TXNIP, TYR, TYRP1, UBQLN2, UCHL1, UCP2, UGT2B28, UNG, VAV3, VCAN, VIM, XPO7, XRCC4, YRDC, ZNF423

Down-regulated or lower (244):
ABCC3, ABCC5, ABLIM1, ADH5, AGTR1, AKAP8L, AKR1B1, ALDH1A1, AMIGO2, AP1G2, APEX1, ARG2, ARID4B, ARID5B, ARNT2, ASNS, ASS1, AXL, BASP1, BCAM, BEX3, BHMT2, BPHL, C1QA, C1R,
C1S, C2CD2, C4BPA, CALD1, CARD10, CARM1, CASD1, CCL17, CCL5, CD40, CD44, CD55, CD70, CD81, CDK5RAP3, CELSR1, CHGB, CIAO3, CNTNAP2, COG7, COL16A1, COL4A5, COL4A6, COL7A1, COL9A2,
COQ8A, CPE, CRYBG1, CS, CSRP1, CST1, CTSW, CXCL11, CXCL13, CYCS, DCLK1, DDX3Y, DEGS1, DENND1B, DKK3, DNM1L, DROSHA, DST, DSTN, DUSP2, EBI3, EFEMP1, EIF1AY, EIF5B, ENPP2,
EPHB2, EXT1, EZR, FBL, FBLN1, FBN2, FCER1A, FGL2, FIS1, FKBP4, FLRT3, FZD2, GABRE, GATA2, GDF15, GNLY, GOLGA8A, GPD1L, GPR87, GPSM2, GRK5, GSDME, GSTT1, GZMA, GZMH,
HLA-DQA1, HMGCS1, HOXA5, HSPA8, HSPB8, HSPH1, IGFBP6, IL18, IL32, IL7R, ITGBL1, ITPR1, KCNN4, KDM5D, KMT2B, KRT16, KRT17, KRT18, KRT81, LAMP1, LEPROT, LITAF, LONP2, LYPD3, MAOB,
MAP3K5, MEIS2, METTL3, MICALL2, MMP12, MMP7, MTUS1, MUC5B, MXRA7, MYH11, MYLK, NAPA, NBEAL2, NDNF, NDRG1, NDUFS2, NECAB3, NEFH, NELL2, NFATC3, NFIB, NID1, NKG7, NNMT, NOTCH1,
NPIPB3, NR4A2, NRIP1, NUP85, NVL, NXN, OSBPL10, OXA1L, P3H2, PAN2, PEG10, PGGHG, PIAS3, PIEZO1, PIGB, PILRB, PLA1A, PLCB4, PLD3, PLEKHA5, PLEKHM1, PLSCR3, PLXNA2, PLXNB1, PNKP,
PPP2R5E, PRKCA, PRSS8, PSMB5, PTGDS, RBM34, RCAN2, RELB, RHOBTB3, RPS4Y1, RTN1, RUNX3, S100A2, SCNN1A, SEMA3B, SERPING1, SFRP4, SFTPA2, SFTPB, SIRT3, SLC16A1, SLC25A13, SLC34A2, SLC38A1, SLC75A1,
SLIT2, SLPI, SMARCC2, SNAP25, SOD2, SPOCK1, SPP1, SQOR, STEAP3, STK39, SYT1, SYT11, TBX3, TCEAL9, TFAP2A, TGFB1, TGFBR2, TGM2, TIMM9, TIMP1, TLE2, TLE4, TMEM176B, TNFRSF21, TNNC1,
TOMM20, TPM2, TRIP6, TRPM4, TSC2, TTN, UBA7, UCKL1, UNC13B, USP6NL, USP9Y, VEGFA, WDR45, YBX3, ZBTB20, ZEB1, ZNF146, ZNF532, ZNF692

Set: Rabeprazole
